DSE
Homo sapiens, CM4AI KOLF21J CRISPRi Gene Perturbation Atlas, Harmonizome

Up-regulated genes (31):
- NACA2 (nascent polypeptide associated complex subunit alpha 2)
- LAIR1 (leukocyte associated immunoglobulin like receptor 1)
- MFSD6L (major facilitator superfamily domain containing 6 like)
- C7orf57 (chromosome 7 open reading frame 57)
- ZNF37A (zinc finger protein 37A)
- SERPINB8 (serpin family B member 8)
- TLR3 (toll like receptor 3)
- LPA (lipoprotein(a))
- ATOH8 (atonal bHLH transcription factor 8)
- INHA (inhibin subunit alpha)
- DMP1 (dentin matrix acidic phosphoprotein 1)
- FOXO6 (forkhead box O6)
- PCDHGA11 (protocadherin gamma subfamily A, 11)
- CRH (corticotropin releasing hormone)
- OXER1 (oxoeicosanoid receptor 1)
- LYVE1 (lymphatic vessel endothelial hyaluronan receptor 1)
- IRX1 (iroquois homeobox 1)
- CFB (complement factor B)
- CCR6 (C-C motif chemokine receptor 6)
- OARD1 (O-acyl-ADP-ribose deacylase 1)
- KHDC3L (KH domain containing 3 like, subcortical maternal complex member)
- C6orf47 (chromosome 6 open reading frame 47)
- FAM86B2 (family with sequence similarity 86 member B2)
- BRCA1 (BRCA1 DNA repair associated)
- PLA2G2A (phospholipase A2 group IIA)
- RBP4 (retinol binding protein 4)
- EBF2 (EBF transcription factor 2)
- TMEM267 (transmembrane protein 267)
- TNFSF15 (TNF superfamily member 15)
- CPHXL (cytoplasmic polyadenylated homeobox like)
- LRRC36 (leucine rich repeat containing 36)
